Organism: Homo sapiens
Source: Enrichr library LINCS L1000 Chem Pert
Set type: genes differentially expressed after treatment with a drug or compound
Resource: https://clue.io/

Up-regulated or higher (57):
NREP, PMAIP1, BPI, NR0B2, CD209, DTNB, MVP, EI24, IMPG1, LINC01565, PMM2, BIRC5, ATP6V0C, BAX, AURKA, HOXB9, BSPRY, PGAM1, ALDOB, DTL, POU4F2, NALF2, POLD4, SH3BP5, EPHA3,
ASGR1, TFDP1, AHCYL2, INVS, UTP25, ATXN1, ITGA2B, DDX27, CMC2, PRPF18, APAF1, GAS2, HLA-DMA, HTR3A, ADRA1A, APOB, DUSP14, TNFRSF4, CA4, FZR1, FSHB, BMAL1, DNASE1L1, CGGBP1, SMC1A,
ACTL7A, PSG1, IL16, BMP7, HDAC6, SYNGR3, PTK2B

Down-regulated or lower (130):
- ARID5B (AT-rich interaction domain 5B)
- RPA1 (replication protein A1)
- HUNK (hormonally up-regulated Neu-associated kinase)
- CD3E (CD3 epsilon subunit of T-cell receptor complex)
- CAPG (capping actin protein, gelsolin like)
- ANO10 (anoctamin 10)
- TSKU (tsukushi, small leucine rich proteoglycan)
- KIR2DS5 (killer cell immunoglobulin like receptor, two Ig domains and short cytoplasmic tail 5)
- EIF3M (eukaryotic translation initiation factor 3 subunit M)
- DLGAP4 (DLG associated protein 4)
- C11orf71 (chromosome 11 open reading frame 71)
- SPAG7 (sperm associated antigen 7)
- CCDC59 (coiled-coil domain containing 59)
- ID3 (inhibitor of DNA binding 3)
- FTSJ1 (FtsJ RNA 2'-O-methyltransferase 1)
- ANAPC5 (anaphase promoting complex subunit 5)
- DNAH6 (dynein axonemal heavy chain 6)
- TRIM13 (tripartite motif containing 13)
- RADX (RPA1 related single stranded DNA binding protein, X-linked)
- H2AX (H2A.X variant histone)
- OGFRL1 (opioid growth factor receptor like 1)
- ENPP1 (ectonucleotide pyrophosphatase/phosphodiesterase 1)
- NPR2 (natriuretic peptide receptor 2)
- TCP11L1 (t-complex 11 like 1)
- CALY (calcyon neuron specific vesicular protein)
- RREB1 (ras responsive element binding protein 1)
- ARPP19 (cAMP regulated phosphoprotein 19)
- GNAI3 (G protein subunit alpha i3)
- PPP1R17 (protein phosphatase 1 regulatory subunit 17)
- APIP (APAF1 interacting protein)
- ERAL1 (Era like 12S mitochondrial rRNA chaperone 1)
- BZW1 (basic leucine zipper and W2 domains 1)
- TP53BP1 (tumor protein p53 binding protein 1)
- GRM1 (glutamate metabotropic receptor 1)
- JMJD7 (jumonji domain containing 7)
- PPFIBP2 (PPFIB scaffold protein 2)
- FBXL12 (F-box and leucine rich repeat protein 12)
- CALHM2 (calcium homeostasis modulator family member 2)
- EDDM3B (epididymal protein 3B)
- CALR (calreticulin)
- COPS7B (COP9 signalosome subunit 7B)
- STIMATE (STIM activating enhancer)
- PDIA6 (protein disulfide isomerase family A member 6)
- CD300A (CD300a molecule)
- ELOC (elongin C)
- FAM174B (family with sequence similarity 174 member B)
- FNDC4 (fibronectin type III domain containing 4)
- NPHP4 (nephrocystin 4)
- MAPKAPK2 (MAPK activated protein kinase 2)
- PRCP (prolylcarboxypeptidase)
- SLC2A6 (solute carrier family 2 member 6)
- NUS1P3 (NUS1 pseudogene 3)
- CDC42EP1 (CDC42 effector protein 1)
- FAIM (Fas apoptotic inhibitory molecule)
- DHRS7 (dehydrogenase/reductase 7)
- REEP4 (receptor accessory protein 4)
- NAXD (NAD(P)HX dehydratase)
- TGFBR2 (transforming growth factor beta receptor 2)
- PSMD9 (proteasome 26S subunit, non-ATPase 9)
- BUB1 (BUB1 mitotic checkpoint serine/threonine kinase)
- ARFRP1 (ARF related protein 1)
- GADD45B (growth arrest and DNA damage inducible beta)
- COPS8 (COP9 signalosome subunit 8)
- GGA2 (golgi associated, gamma adaptin ear containing, ARF binding protein 2)
- HBS1L (HBS1 like translational GTPase)
- TIPARP (TCDD inducible poly(ADP-ribose) polymerase)
- APMAP (adipocyte plasma membrane associated protein)
- CYP3A4 (cytochrome P450 family 3 subfamily A member 4)
- APBB1 (amyloid beta precursor protein binding family B member 1)
- AMACR (alpha-methylacyl-CoA racemase)
- FLJ42627 (uncharacterized LOC645644)
- DSG2 (desmoglein 2)
- RAP1GAP (RAP1 GTPase activating protein)
- KCNK5 (potassium two pore domain channel subfamily K member 5)
- CDKN2D (cyclin dependent kinase inhibitor 2D)
- PLCE1 (phospholipase C epsilon 1)
- DCAF11 (DDB1 and CUL4 associated factor 11)
- EP400 (E1A binding protein p400)
- ITPR1 (inositol 1,4,5-trisphosphate receptor type 1)
- BIRC2 (baculoviral IAP repeat containing 2)
- NAV2 (neuron navigator 2)
- GTF2H3 (general transcription factor IIH subunit 3)
- ADH5 (alcohol dehydrogenase 5 (class III), chi polypeptide)
- XBP1 (X-box binding protein 1)
- ARL4D (ARF like GTPase 4D)
- CA12 (carbonic anhydrase 12)
- CTTN (cortactin)
- CSGALNACT2 (chondroitin sulfate N-acetylgalactosaminyltransferase 2)
- ABCC6 (ATP binding cassette subfamily C member 6)
- IGFBP2 (insulin like growth factor binding protein 2)
- IL17RC (interleukin 17 receptor C)
- CLPX (caseinolytic mitochondrial matrix peptidase chaperone subunit X)
- DGCR6L (DiGeorge syndrome critical region gene 6 like)
- ATP6V0A1 (ATPase H+ transporting V0 subunit a1)
- NPEPL1 (aminopeptidase like 1)
- CALM1 (calmodulin 1)
- MYO10 (myosin X)
- GMNN (geminin DNA replication inhibitor)
- RECK (reversion inducing cysteine rich protein with kazal motifs)
- COCH (cochlin)
- ACTG1 (actin gamma 1)
- CBFA2T2 (CBFA2/RUNX1 partner transcriptional co-repressor 2)
- DDAH1 (dimethylarginine dimethylaminohydrolase 1)
- CEP76 (centrosomal protein 76)
- FLJ11292
- H4C4 (H4 clustered histone 4)
- KIAA0509
- ZNF132 (zinc finger protein 132)
- PPIA (peptidylprolyl isomerase A)
- BAP1 (BRCA1 associated deubiquitinase 1)
- AP3D1 (adaptor related protein complex 3 subunit delta 1)
- ID4 (inhibitor of DNA binding 4)
- CPD (carboxypeptidase D)
- NOTCH1 (notch receptor 1)
- ARHGAP28 (Rho GTPase activating protein 28)
- DLGAP1 (DLG associated protein 1)
- CCDC81 (coiled-coil domain containing 81)
- POP4 (POP4 ribonuclease P/MRP subunit)
- DHX9 (DExH-box helicase 9)
- BBLN (bublin coiled coil protein)
- GRN (granulin precursor)
- RGS2 (regulator of G protein signaling 2)
- IL22RA1 (interleukin 22 receptor subunit alpha 1)
- IGFBP1 (insulin like growth factor binding protein 1)
- NKAPD1 (NKAP domain containing 1)
- CDC14B (cell division cycle 14B)
- ALDH18A1 (aldehyde dehydrogenase 18 family member A1)
- BATF (basic leucine zipper ATF-like transcription factor)
- AKT1 (AKT serine/threonine kinase 1)
- DCK (deoxycytidine kinase)

Gene set: CPC004 HA1E 24H-methyl 2,5-dihydroxycinnamate-10.0
